# Pemetrexed_SNU-423

Organism: Homo sapiens
Source: Harmonizome dataset Tahoe Therapeutics Tahoe 100M Perturbation Atlas
Set type: drug perturbation
Association: gene-drug perturbation associations by differential expression of gene following drug perturbation
Measurement: gene expression by RNA-seq

Pemetrexed perturbation in SNU-423 cell line (Tahoe Therapeutics)

Increased expression (100):
- SOD2 (superoxide dismutase 2)
- MYH9 (myosin heavy chain 9)
- NAV2 (neuron navigator 2)
- NAMPT (nicotinamide phosphoribosyltransferase)
- IGFN1 (immunoglobulin like and fibronectin type III domain containing 1)
- FLNA (filamin A)
- HNRNPA1 (heterogeneous nuclear ribonucleoprotein A1)
- OGA (O-GlcNAcase)
- ELL2 (elongation factor for RNA polymerase II 2)
- FNDC3B (fibronectin type III domain containing 3B)
- ARRDC3 (arrestin domain containing 3)
- SPTBN1 (spectrin beta, non-erythrocytic 1)
- MSN (moesin)
- ICAM1 (intercellular adhesion molecule 1)
- TNIP1 (TNFAIP3 interacting protein 1)
- PABPC1 (poly(A) binding protein cytoplasmic 1)
- FHIP1A (FHF complex subunit HOOK interacting protein 1A)
- STAT1 (signal transducer and activator of transcription 1)
- CEP250 (centrosomal protein 250)
- HIF1A (hypoxia inducible factor 1 subunit alpha)
- USP9X (ubiquitin specific peptidase 9 X-linked)
- MYOF (myoferlin)
- TOP2A (DNA topoisomerase II alpha)
- SLC41A2 (solute carrier family 41 member 2)
- AMPD3 (adenosine monophosphate deaminase 3)
- ZMIZ1 (zinc finger MIZ-type containing 1)
- HSP90AB1 (heat shock protein 90 alpha family class B member 1)
- EEF2 (eukaryotic translation elongation factor 2)
- UBA6 (ubiquitin like modifier activating enzyme 6)
- ANLN (anillin, actin binding protein)
- ESYT2 (extended synaptotagmin 2)
- SPAG9 (sperm associated antigen 9)
- RB1CC1 (RB1 inducible coiled-coil 1)
- DUSP5 (dual specificity phosphatase 5)
- TRAF3IP2 (TRAF3 interacting protein 2)
- WTAP (WT1 associated protein)
- XPO1 (exportin 1)
- RLIM (ring finger protein, LIM domain interacting)
- PPP1R15A (protein phosphatase 1 regulatory subunit 15A)
- ACTN4 (actinin alpha 4)
- PHLDB2 (pleckstrin homology like domain family B member 2)
- DDX3X (DEAD-box helicase 3 X-linked)
- GPRC5A (G protein-coupled receptor class C group 5 member A)
- CTNNB1 (catenin beta 1)
- CTNND1 (catenin delta 1)
- TSC22D2 (TSC22 domain family member 2)
- ZFC3H1 (zinc finger C3H1-type containing)
- CADM1 (cell adhesion molecule 1)
- DSCAM (DS cell adhesion molecule)
- PCBP2 (poly(rC) binding protein 2)
- HELZ (helicase with zinc finger)
- EIF4B (eukaryotic translation initiation factor 4B)
- SPTAN1 (spectrin alpha, non-erythrocytic 1)
- OPTN (optineurin)
- ARL5B (ARF like GTPase 5B)
- USP12 (ubiquitin specific peptidase 12)
- NUP153 (nucleoporin 153)
- SUCO (SUN domain containing ossification factor)
- KDM3A (lysine demethylase 3A)
- PTPRJ (protein tyrosine phosphatase receptor type J)
- MKI67 (marker of proliferation Ki-67)
- APP (amyloid beta precursor protein)
- KIAA1217 (KIAA1217)
- FLNB (filamin B)
- ELOVL5 (ELOVL fatty acid elongase 5)
- ADAR (adenosine deaminase RNA specific)
- CENPF (centromere protein F)
- PEX3 (peroxisomal biogenesis factor 3)
- TDRD7 (tudor domain containing 7)
- HNRNPA2B1 (heterogeneous nuclear ribonucleoprotein A2/B1)
- SPSB1 (splA/ryanodine receptor domain and SOCS box containing 1)
- SLC25A26 (solute carrier family 25 member 26)
- ATP13A3 (ATPase 13A3)
- MXI1 (MAX interactor 1, dimerization protein)
- SERINC1 (serine incorporator 1)
- KLF7 (KLF transcription factor 7)
- BHLHE40 (basic helix-loop-helix family member e40)
- MX1 (MX dynamin like GTPase 1)
- MARCHF6 (membrane associated ring-CH-type finger 6)
- EGLN1 (egl-9 family hypoxia inducible factor 1)
- KIRREL1 (kirre like nephrin family adhesion molecule 1)
- HOOK2 (hook microtubule tethering protein 2)
- TFG (trafficking from ER to golgi regulator)
- YTHDC1 (YTH N6-methyladenosine RNA binding protein C1)
- YEATS2 (YEATS domain containing 2)
- BCLAF1 (BCL2 associated transcription factor 1)
- ANKRD36 (ankyrin repeat domain 36)
- NONO (non-POU domain containing octamer binding)
- DCUN1D3 (defective in cullin neddylation 1 domain containing 3)
- SMAD3 (SMAD family member 3)
- YME1L1 (YME1 like 1 ATPase)
- KLF6 (KLF transcription factor 6)
- TPM3 (tropomyosin 3)
- DIAPH3 (diaphanous related formin 3)
- LCORL (ligand dependent nuclear receptor corepressor like)
- YWHAG (tyrosine 3-monooxygenase/tryptophan 5-monooxygenase activation protein gamma)
- H1-2 (H1.2 linker histone, cluster member)
- PPFIA4 (PPFI scaffold protein A4)
- PDK3 (pyruvate dehydrogenase kinase 3)
- NPM1 (nucleophosmin 1)

Decreased expression (100):
- VIM (vimentin)
- GLIS3 (GLIS family zinc finger 3)
- GAPDH (glyceraldehyde-3-phosphate dehydrogenase)
- HLA-B (major histocompatibility complex, class I, B)
- IGFBP3 (insulin like growth factor binding protein 3)
- CD44 (CD44 molecule (IN blood group))
- IQCJ-SCHIP1 (IQCJ-SCHIP1 readthrough)
- MARCKS (myristoylated alanine rich protein kinase C substrate)
- HMGA2 (high mobility group AT-hook 2)
- FTL (ferritin light chain)
- FRMD4A (FERM domain containing 4A)
- AKAP12 (A-kinase anchoring protein 12)
- IER3 (immediate early response 3)
- TMSB10 (thymosin beta 10)
- SPARC (secreted protein acidic and cysteine rich)
- BICC1 (BicC family RNA binding protein 1)
- EXT1 (exostosin glycosyltransferase 1)
- VCAN (versican)
- TPT1 (tumor protein, translationally-controlled 1)
- AGAP1 (ArfGAP with GTPase domain, ankyrin repeat and PH domain 1)
- MAGI2 (membrane associated guanylate kinase, WW and PDZ domain containing 2)
- HLA-A (major histocompatibility complex, class I, A)
- ZMYND8 (zinc finger MYND-type containing 8)
- CDH13 (cadherin 13)
- IMMP2L (inner mitochondrial membrane peptidase subunit 2)
- GRIN2A (glutamate ionotropic receptor NMDA type subunit 2A)
- RPS6 (ribosomal protein S6)
- TANC2 (tetratricopeptide repeat, ankyrin repeat and coiled-coil containing 2)
- RAI14 (retinoic acid induced 14)
- HSP90B1 (heat shock protein 90 beta family member 1)
- MT2A (metallothionein 2A)
- LDHA (lactate dehydrogenase A)
- DST (dystonin)
- PAPPA (pappalysin 1)
- CTSD (cathepsin D)
- EGR1 (early growth response 1)
- ATRX (ATRX chromatin remodeler)
- KCNMA1 (potassium calcium-activated channel subfamily M alpha 1)
- RPL37A (ribosomal protein L37a)
- NAV1 (neuron navigator 1)
- VCL (vinculin)
- COL6A3 (collagen type VI alpha 3 chain)
- ZBTB20 (zinc finger and BTB domain containing 20)
- RPS8 (ribosomal protein S8)
- EIF1 (eukaryotic translation initiation factor 1)
- AHNAK (AHNAK nucleoprotein)
- ENO1 (enolase 1)
- B2M (beta-2-microglobulin)
- RPLP2 (ribosomal protein lateral stalk subunit P2)
- SFRP1 (secreted frizzled related protein 1)
- COL1A1 (collagen type I alpha 1 chain)
- CALR (calreticulin)
- ADAM12 (ADAM metallopeptidase domain 12)
- IL1RAPL1 (interleukin 1 receptor accessory protein like 1)
- RPS12 (ribosomal protein S12)
- ITGA2 (integrin subunit alpha 2)
- ZSWIM6 (zinc finger SWIM-type containing 6)
- MACF1 (microtubule actin crosslinking factor 1)
- BTG1 (BTG anti-proliferation factor 1)
- NHS (NHS actin remodeling regulator)
- NDRG1 (N-myc downstream regulated 1)
- LOX (lysyl oxidase)
- ASPH (aspartate beta-hydroxylase)
- DIAPH2 (diaphanous related formin 2)
- RPL35A (ribosomal protein L35a)
- TNS3 (tensin 3)
- TGFBI (transforming growth factor beta induced)
- ITGA3 (integrin subunit alpha 3)
- ACTG1 (actin gamma 1)
- PTMA (prothymosin alpha)
- RPLP1 (ribosomal protein lateral stalk subunit P1)
- SLC38A1 (solute carrier family 38 member 1)
- RPS24 (ribosomal protein S24)
- NAP1L1 (nucleosome assembly protein 1 like 1)
- TPM4 (tropomyosin 4)
- RPL36A (ribosomal protein L36a)
- VMP1 (vacuole membrane protein 1)
- CLMP (CXADR like cell adhesion molecule)
- STC1 (stanniocalcin 1)
- ABCA1 (ATP binding cassette subfamily A member 1)
- SLC38A2 (solute carrier family 38 member 2)
- SAMD3 (sterile alpha motif domain containing 3)
- PHLDA1 (pleckstrin homology like domain family A member 1)
- RPS3 (ribosomal protein S3)
- IFITM3 (interferon induced transmembrane protein 3)
- EFNA5 (ephrin A5)
- CANX (calnexin)
- RACK1 (receptor for activated C kinase 1)
- ATXN1 (ataxin 1)
- TMEM132D (transmembrane protein 132D)
- ZFAND3 (zinc finger AN1-type containing 3)
- BASP1 (brain abundant membrane attached signal protein 1)
- RPS13 (ribosomal protein S13)
- TFPI (tissue factor pathway inhibitor)
- RPL9 (ribosomal protein L9)
- PGK1 (phosphoglycerate kinase 1)
- CTSB (cathepsin B)
- PTPN12 (protein tyrosine phosphatase non-receptor type 12)
- UBE2E2 (ubiquitin conjugating enzyme E2 E2)
- PNRC1 (proline rich nuclear receptor coactivator 1)
